Set: WWTR1
Organism: Homo sapiens
Source: Harmonizome dataset CM4AI KOLF21J CRISPRi Gene Perturbation Atlas
Set type: gene perturbation
Association: gene-gene perturbation associations by differential expression of gene A following perturbation of gene B
Measurement: gene expression by RNA-seq
WW domain containing transcription regulator 1.  (NCBI Entrez Gene Database, 25937)

Increased expression (206):
TMEM212, GLUD2, PDYN, PRODH2, WNT3A, GRXCR2, ELSPBP1, AADACL3, CSTL1, PAX4, C1orf115, ADRB2, BTC, FOLR1, SLC6A18, FGF23, TNRC6C, CHRND, DUXB, IZUMO3, IGFL2, OR52A5, SLC22A13, LILRB3, OLFM4,
CRYGN, ATOH1, ATOH7, DIO1, SULT6B1, RNF133, TMC8, GSTT2, RNF39, NAA11, TMEM121, ANKK1, GABRA6, RFPL2, BRINP3, SUSD2, ADAMTSL5, TPSD1, DEFB124, C1orf141, OCSTAMP, ITIH6, CPNE8-AS1, FMO1, TMPRSS4,
RPL21, PROZ, ASB5, HSPA6, LMTK1, FAM228A, THSD8, STX11, GPR31, CLDN16, SAXO4, NOTCH2NLB, SERTM2, MEIOSIN, MATCAP2, SMIM41, SEPTIN3, ROPN1L, BRIX1, CSAG1, TUBA4B, SOAT2, CLDN9, C1orf87, PCDHB13,
PTPRQ, RPS15, CAPN12, PVRIG, TAS2R5, NTRK2, NXPE1, ANXA13, PTP4A1, SBSN, EXOC3L1, GJD3, TCF23, C1QTNF7, TBX3, PRKCI, DMBX1, CXCL11, NDRG1, OR56A5, SPRN, ERVV-2, CST4, CST7, UBQLNL,
LDLRAD1, TNR, LHX5, FATE1, ZNF541, NXNL1, CNTF, KCNC2, STAB2, PCDHGB1, PCDHGB2, PALMD, CCL27, TMEM132E, MR1, ANKRD60, LRRIQ3, ZCCHC18, PDZRN4, CATIP, CHRNA1, UTS2B, NT5C1B, RPL7A, CFAP126,
APBB1IP, PCDHGA1, DRD2, KLF1, ZNF625, ADAM7, PGR, CPA3, NOBOX, GPR61, KCTD21, SIGLEC15, WDR76, TPRX1, TMEM215, SERINC3, GPRC5A, CHST8, KCTD4, ANXA8, ITGAL, PPP1R3C, IL33, LPO, ASCL2,
ST8SIA6, TPO, PRG2, ZNF804A, DCST1, VPREB3, IQSEC3, TMEM87B, ALLC, HTR4, LAMP3, TMEM86B, OR11G2, RNF223, CHRM1, ACTB, ADGRF5, C9orf57, GLIPR1, SULT1C3, ZBED6, TMEM156, FOXS1, ZNF835, DMRTC1,
SMPD1, CCDC78, PRAP1, PPY, DYNC1I2, OPN3, D2HGDH, ERGIC1, PEX6, NUDT9, SLC5A10, SLC1A2, TSSK3, IGSF22, IRGQ, BAG6, AGAP1, FBXW9, DPPA4, AIFM1, AFF3, RPL34, ANAPC11, TMEM258, PLEKHO1,
LAMTOR3, MAOB, NEDD4, DISP1, CTSC, F8A1

Decreased expression (100):
TMSB15C, LMO2, GHRL, LRPPRC, CA3, CRK, WWTR1, MROH6, TBC1D5, SLC67A1, ACAT1, TLN2, LY6G5B, TICAM1, PUS3, WTAP, ZNF814, MINAR1, CAPN5, HTRA3, ZMYM5, ZNF680, PPME1, IL27RA, ANKIB1,
ACHE, CRYM, RENBP, PLIN5, ZNF469, PKD1L2, VMAC, KPNA5, RNFT1, PSMB9, RND1, CUX2, RAB40C, CHMP4B, PKHD1L1, GPHA2, ABL2, BCL3, LRRC19, UPK2, ZNF470, TOM1L2, TMEM150C, ACER2, KLK1,
ZNF234, TEAD1, SPTBN2, INPP1, BEND4, FOXN2, FOXP4, CTDSPL, GOLGA6L4, TMEM171, SLC25A34, ABCB11, DIAPH2, DEUP1, DUSP29, CFAP100, KNL1, FYB1, GOLGA6L7, SLC37A2, TBC1D3L, DHX57, PON1, AMIGO1, RGS11,
BMX, ATP1A4, ETV2, APOB, SNAI2, HIGD1B, ALDH1A1, ANKRD61, ZNF843, DRD3, AMDHD1, KCNJ8, KCNJ2, CACNA1I, FZD9, TARS3, ERCC5, CTNND2, TMEM187, ROBO2, SEZ6L, SARS2, TMX3, ASB16, PGBD4
